# BRD-K26760349_HG-9-91-01_HCC515_24_h_1.11_um

Organism: Homo sapiens
Source: Harmonizome dataset LINCS L1000 CMAP Signatures of Differentially Expressed Genes for Small Molecules
Set type: small molecule perturbation
Association: gene-small molecule associations by differential expression of gene following small molecule perturbation
Measurement: gene expression by L1000 assay

Increased expression (44):
1060P11.3, ACTG2, AKR1B10, ARG1, BSG, C7, CAMK2N1, CD69, CPS1, CXCL2, DKK1, DMD, DSP, EFHC2, EPCAM, F2RL1, FGA, FGB, GUCY1A1, HAL, HERC5, HPGD, HPRT1, HSPD1, IL1R2,
KIT, LAPTM4B, LRIG1, MOXD1, NIBAN1, NOL3, PLPP3, PTP4A1, RGS2, S100P, SAT1, SCML1, SELENOP, SGK1, SPTSSA, STK26, TF, TFAP2A, TYRP1

Decreased expression (30):
ARL4C BTG2 CCN1 CCN2 CCND2 CDC20 CNN3 EPHB2 FADS1 FIS1 GALC GPATCH8 GPRC5A HMOX1 KIF20A KRT19 LGALS1 MT1M NEFH NR2F2 RHOBTB3 RND3 RNH1 SEMA3C SH3BGRL
TCF4 TMEM158 TRIM22 TRIP6 ZNF586
